# BRD-K89209981_(4-(hydroxydiphenylmethyl)-1H-1,2,3-triazol-1-yl)(4-(hydroxydiphenylmethyl)piperidin-1-yl)methanone_PC3_24.0_h_10.0_um

Organism: Homo sapiens
Source: Harmonizome dataset LINCS L1000 CMAP Signatures of Differentially Expressed Genes for Small Molecules
Set type: small molecule perturbation
Association: gene-small molecule associations by differential expression of gene following small molecule perturbation
Measurement: gene expression by L1000 assay

Increased expression (40):
KRT6B CDH11 BCL6 VEGFA PYCARD CDK14 H2BC5 1060P11.3 MSMO1 DHCR24 LDLR EIF4A1 SCD ZNF91 TPBG SH3BGRL CD52 ALOX5AP FADS1 DIPK1A S100P FDFT1 LST1 BASP1 ACAT2
MZB1 IFITM1 PEG10 CX3CR1 FST PNMA2 SQLE HMGCS1 KRT17 SLC1A1 RGCC SLC7A11 SLC38A1 TMEM158 CERS6

Decreased expression (7):
- ALDH1A1 (aldehyde dehydrogenase 1 family member A1)
- AMFR (autocrine motility factor receptor)
- ANO1 (anoctamin 1)
- COL14A1 (collagen type XIV alpha 1 chain)
- CXCL8 (C-X-C motif chemokine ligand 8)
- HOXC6 (homeobox C6)
- SUV39H1 (SUV39H1 histone lysine methyltransferase)
